Gene set: K562 PRACINOSTAT 100NM 24H
Species: Homo sapiens
Database: Enrichr library Sciplex Drug Perturbation Signatures 2025
Set type: genes differentially expressed after treatment with a drug or compound
Resource: https://jaspar.elixir.no/

Up-regulated or higher (499):
TXNIP, SYAP1, RHCE, CLTCL1, DIPK1A, TPX2, VMP1, TTC3, BMP2K, RPL14, TUBA1C, ANKRD24, TSPAN5, COL25A1, R3HDM1, ADAMTS6, ATP2B1, NBEAL1, CLHC1, YPEL1, FAM222B, CASK, EML4, AMN1, NCALD,
ANKRD26, CLEC16A, GAPDH, ZSCAN5A, KRT8, DNM3, GDF15, PPM1E, MICU1, CERS4, BCL7C, RPS6KA2, EEF1A2, SCAND3, SLC44A5, RABGAP1L, CASS4, ERC2, RNF144A, MACC1, KRT19, GYPE, IMMT, APTX, FAM184A,
MPP2, HSPG2, FLT1, FGD6, MYLIP, PRKRIP1, BRWD3, TRIM27, ACVR1, ATP1B3, TASP1, CLSTN1, SUGCT, AATF, MEF2A, USP6NL, FAM20B, ALDH1A2, ORAI2, TIMP1, HBA1, UHMK1, KMT2C, COL26A1, FADS2,
FBXL2, PLD3, FBXW7, COL4A5, CMBL, MGAT5, PLEKHH2, SLC20A1, TRIP11, DENND4A, CAPZA2, STK17B, RNF13, KIF3C, FCHSD2, AGTPBP1, MND1, SDCCAG8, TRPC1, VPS26C, CFDP1, PDZD8, CDYL, ACAD10, ANKRD12,
GLO1, RPS3, JAK1, MCFD2, MAPKAPK2, MBOAT2, MFGE8, NME7, GCNT1, RAB3B, AHI1, UGGT2, RPL5, MYO1D, FAXDC2, GALM, RREB1, TP63, SPTAN1, PTPRA, LIFR, ZKSCAN1, RAB11FIP1, LNPK, PPP1R16B,
LPGAT1, MPZL1, PHACTR4, SSR3, TMEM135, CCM2, CAVIN1, SH3GLB1, AP1S2, RERE, CTSB, PPARGC1B, RBPJ, DCAF7, KCNT2, RBMX, SORT1, RACK1, RFX3, NLK, UBE2E2, PRKACB, MFSD12, GALNTL6, STON2,
NCAPD3, UBN2, GATA1, ZKSCAN8, GIPC1, COX5B, SMYD3, SFTPA2, FTH1, ANXA7, ZNF367, DTNBP1, CCDC57, TUSC3, GCLM, TRIM28, RPLP0, ZEB1, PSMD1, EDA, AFF1, STAT3, STIM2, TET3, FAM120B,
STIL, TNIK, PSMG4, KAZN, TBC1D23, NPL, SRGAP2, RPL4, KCNC3, MAP3K7, RNF168, UBE2N, ANKIB1, BCL2L1, PCNX1, IL23R, SCN9A, CA8, CAMKMT, ADIPOR2, ATP6V0D1, FGGY, RALGAPA1, IQGAP2, PRELID2,
ANXA4, GALNT12, ZCCHC7, TPCN1, DMD, EVI5, THRB, RASSF3, HSPA5, VIM, DOCK2, KRT18, RPL23, NEK1, KDM6A, NUMB, FRYL, GFOD1, PARD3B, VPS13D, NUP133, ARB2A, DDX60L, SLC25A43, CREB5,
KCNAB2, DDIT4, BICD1, AZIN2, RAB12, MTCL1, ATF6, PHC2, LPCAT2, SLC35D4, ITSN1, CASTOR2, SCG3, ARL15, EXT2, PRKN, SAP130, JARID2, PPP3CB, GMEB1, TBC1D5, GALNT11, CALU, UBE3D, CPEB4,
HERC1, CD44, BCKDHB, ENSA, RPL37A, FDXR, NABP1, RAB3GAP2, PPM1H, TMEM168, GPC5, RUNX1, TMEM108, ZNF791, PSMF1, CCT2, ADGRL1, CCND3, ATP6V0A2, AHCYL1, EXOC6B, PPFIBP1, JAZF1, NOS1AP, UBE2D2,
ACD, PKM, PPP1R13B, ACER3, MYCBP2, FAM168A, TTLL7, TNFRSF1B, TPST1, SUPT3H, OSBPL8, CCSER2, FLNB, GALNT6, MACO1, ULK4, SEC63, PIP5K1A, CAMTA1, CHD9, ARHGAP12, LTBP4, TACC1, TMED9, NMNAT1,
GYPB, LMAN1, MITF, EXT1, HSPA4, KLHL29, BLVRB, HIP1, GOLGB1, LAPTM4B, CDC42BPA, COL21A1, MARK4, ARL3, SERTAD2, RNF138, ELAVL1, SAMD5, IPO11, COPB1, ASCC3, ANO10, DNM1, TEC, CDCP1,
VWA8, ZER1, UBR4, DCP2, RPS6KA3, ITGAE, EXOC6, TENM1, OAZ1, PIGC, SLC22A23, METAP1, SLC25A37, TMSB10, CNKSR3, RPL28, ZNF627, EPB41, FN1, VPS72, RPTOR, PTPN12, FGD4, ADGRE2, CD46,
ZNF609, MAN1A1, PDSS2, ZNF680, KDM7A, POC1B, ANKRD6, KLHL18, MAML3, ZC3HAV1, PCYOX1, GABRG3, ABL2, APLF, ST6GAL1, FOXO3, RECQL, GAD1, SBF2, RGS20, ANKRD28, CYRIA, LOC112694756, HM13, WDTC1,
LSR, VCL, GGT7, HBS1L, RHOH, KLHL13, CAMK1D, DLG1, HLTF, TMED10, RABGAP1, CHMP5, CUL4B, PIBF1, UBE2H, MICAL2, PICALM, GALNT10, PRKCB, SPATA17, ZBTB20, CFAP161, SYP, PTPRF, PRAG1,
NOSIP, BMPR2, FAF1, AKT3, NUCB1, SCAMP1, CFAP299, VPS13B, ARID5B, RNFT2, ST3GAL2, LMNA, EPB41L5, SETD5, ARID3A, ACSM3, RHBDD1, ITPR2, SASS6, STAMBP, SH3GL3, HBG1, SMIM14, RPL15, EPHB6,
RELN, CSPP1, QTMAN, TANC2, STRBP, CALN1, ITPR1, NSMCE2, GRB2, GOLM2, XPR1, APLP2, RIPOR3, SNX6, MPG, RAPGEF2, SPRED1, FYN, PRKAR2A, MAGI3, RAD9A, MKRN1, SPTBN4, SORCS1, CACUL1,
CNTN5, PRR14L, ECE1, DFFA, NAV1, PLEKHA5, COL1A1, NRCAM, MAGEB2, HBG2, EXOC3L2, TMEM164, CDC42, GALNT2, PRKD2, SSR1, TRAPPC9, LUZP1, TBC1D19, GMPR, ERV3-1, GRN, SND1, CSMD1, ZFP36L1,
ADGRB3, TMCO1, TOX4, RPL13A, TRPS1, PPP3CA, COPA, HBA2, DNAJC1, SKAP2, MYL12B, SIK3, OSBPL6, ARHGAP6, ARID3B, LYPLA1, CPPED1, LRBA, GMDS, PRKCA, STMP1, NES, ATP6V0B, STRN

Down-regulated or lower (499):
LUC7L ATG7 NUP98 PSMD11 SRRM2 BLTP3A CENPP EIF5B HAUS8 AK1 PLEKHM2 PTK2 BCAT1 POLG2 TPST2 PTPRC CTBP2 ARHGAP24 HMGA1 PTGES3 CALR RSF1 RPS2 CLASP2 GGA3
LARS1 NOL10 RPN2 SMG6 ATP6V0E1 NMU GRAP2 BNIP3L OLA1 PPP2R5C GYS1 FBXO42 KIF4A ZFPM2 ZNF207 SGMS1 MBD5 IGF2BP3 RPRD2 NDUFAF2 TANK ATP13A3 DIDO1 CTNNB1 PHKB
NF1 TGFB1 TCF12 ANKRD11 ELF2 OGT CUL4A ATP2A2 PTBP2 GARRE1 GDNF UBE3C MSI2 BAZ2B HEATR1 HUWE1 BDP1 IMMP2L ARID1A MRPS27 RBM6 MMAB LYN ZBTB44 GALNT5
SLC25A13 CNOT2 BMPR1A STK40 XPO5 NDUFAF6 STXBP5 TYK2 HSPA9 DYRK1A EIF2B3 IQCB1 YAF2 NSRP1 PTBP1 HMGCR IPO7 NCAPD2 ABCF1 CARD11 PRP4K TIAM2 SEPTIN11 ITCH PABPC1
DNAJC2 KLHDC10 NIPBL TAF15 CD58 MLXIP SLC7A11 NSMAF RHAG FNDC3A ITFG1 TRIP12 SMG1 CDIN1 MAST2 CAB39 ACSS2 SLC25A21 PDIA5 PKP4 BRIP1 USP3 MFSD8 GNAS SATB2
OGDH KANSL1 MED13 PSMA1 INPP5B MLH1 DENND1B UBR2 MZT2A NSD1 FAM13A DPY19L3 MTHFR CDK13 CEP85L ABL1 MAP3K20 GBE1 DOCK8 PDE3B PUM2 TNFAIP8 WDR70 GNB1 ZNF292
CSDE1 SCAF8 PCSK6 MARCHF6 IPMK NEMF PAICS RBM26 MARCHF7 USP7 EHMT1 TCP1 TLE5 ST3GAL3 BCLAF1 RPSA IARS1 CLIP1 GOLPH3 TEX10 GATAD2A AFF4 LRPPRC DHRS3 CCT5
ARFGEF1 AGAP1 IGF2BP1 AMBRA1 GDA RPL19 SCFD2 ATAD2B SYMPK RANBP9 UBE2L3 CCAR1 PPA1 THRAP3 PSMD5 PTP4A2 KAT6A ACLY AGO3 SLC39A11 SLC19A1 LPIN2 NFAT5 SLC38A1 TAOK3
CHD4 ATRX UBAC1 JMJD1C MKI67 ATM BPTF GFPT1 ENO1 TAPBP NSD2 ELOF1 SLC2A3 CNST RBM15 ECPAS BUB1B FBXL13 TNPO3 GNAQ SLTM KHSRP USP47 IGF2BP2 CDR2
SOS2 AKAP9 GULP1 UBE2E1 SUSD1 MARCHF3 ADAM9 DCHS2 NUCKS1 PIGN MIER1 DARS1 TAOK1 LONP1 ASH1L HMGCS1 IWS1 HDGF YARS1 LDLR PHF19 PPIL2 PPIP5K2 PTBP3 ANKRD17
NAA50 LRRC8B CDC14A TPR TLK2 HSPD1 CSE1L CMSS1 CDK6 TTC28 YTHDF2 SKI ZMPSTE24 EIF4G1 AGPAT3 ARID4B DDX56 PTPN2 PHF14 FDPS EIF4G2 RPS23 MYO18B SLC1A5 MCAM
MIB1 UVRAG CAPZA1 BCR ZEB2 NR3C1 TRPC4AP USP32 CYRIB POLE2 NUP210 RNF213 ZNF721 EIF4E CREBBP TLK1 MLLT10 S100PBP FDFT1 PRDX5 PRKD3 DENND5A ATF7IP KDM3B SOS1
RBM39 LRIF1 MKLN1 CUX1 SFXN5 VPS54 NAA15 SAE1 IQGAP1 EIF4G3 EIF3H GSK3B MUSK APRT GAB2 UBE2K KIDINS220 TET2 P4HA1 SUPT6H ZMYND8 FGF13 MDN1 RC3H2 PLEKHB2
LIN28B RORA TCF3 SRSF10 HIVEP1 ATXN2 ARHGAP11B ACACA DIP2B SENP6 NEB DIAPH1 MVD STAG2 HPCAL1 CANX UBAP2 IBTK AARS1 SUGP2 NUDT5 LPIN1 PDS5A ATAD2 EIF3A
SF3A3 RPS19 AP2B1 MTDH RAB31 ADAMTS3 STAT5A PTEN RBM28 CEP350 MEIS2 SCAI ZBTB35 GNPTAB NUP214 PLCL1 NBAS GART SLC38A6 UIMC1 ANTXR2 ADGRV1 ANK1 RBBP8 METTL8
NFIA HSP90AB1 PPP2R5E CLPTM1 GPBP1L1 SARAF EVL CDK17 SLMAP UBP1 LIN9 ARID1B ZBTB38 MAD1L1 SRRM1 RAB27A RNASE3 TYW1 MYO19 TCF25 ARIH1 CHD1 MEIOB PTPRB CRKL
UCK2 OSBPL3 PDIA3 SMARCC1 POM121C NNT NCOA1 PDLIM5 PDS5B WDR4 EGFL7 LRP12 GNGT1 MAP4K3 GPBP1 URB1 ZRANB3 POLR1A WRN RANBP2 PTPN7 STAT5B PRRC2C EPS15 FNBP4
ARID2 FBXL20 USP8 PUM1 MTFR1 SLC38A2 XPO1 GLYR1 AP3B1 PLCB1 NDC1 LIMS1 ZBTB11 NCOR1 SAMD4A CELF1 ATAD5 PI4KA ORC3 TNRC18 ZNF106 NIBAN1 CTSC ACBD6 FNDC3B
FAF2 TMEM87A BIRC6 UTP20 MTHFD1L F2RL3 PUM3 CLASP1 EYA3 KCNQ5 E2F3 KDM2A PCMTD1 MACF1 COG5 OPA3 AIG1 SSBP1 EPC2 GAB3 PTH2R TMEM267 ADPGK HDAC7 TBL1X
HOOK2 PRAME TLN1 FERMT3 TRA2A SCD H2AC6 CCDC138 KMT2A ZNF644 ZCCHC8 CBL ILF3 SUCLG2 TET1 FBXO28 NFX1 USP34 VARS1 XRN1 SLC7A5 NFATC3 GTF2I PPP6R3
